Organism: Homo sapiens
Source: Harmonizome dataset CMAP Signatures of Differentially Expressed Genes for Small Molecules
Set type: small molecule perturbation
Association: gene-small molecule associations by differential expression of gene following small molecule perturbation
Measurement: gene expression by microarray

Increased expression (99):
- ABCG4 (ATP binding cassette subfamily G member 4)
- ACAN (aggrecan)
- ACBD4 (acyl-CoA binding domain containing 4)
- ADARB1 (adenosine deaminase RNA specific B1)
- AP1G2 (adaptor related protein complex 1 subunit gamma 2)
- ARVCF (ARVCF delta catenin family member)
- ATN1 (atrophin 1)
- ATXN7 (ataxin 7)
- B4GALT2 (beta-1,4-galactosyltransferase 2)
- BANP (BTG3 associated nuclear protein)
- C1QTNF1 (C1q and TNF related 1)
- CA5BP1 (carbonic anhydrase 5B pseudogene 1)
- CCNJ (cyclin J)
- CDC42BPA (CDC42 binding protein kinase alpha)
- CDHR2 (cadherin related family member 2)
- CEL (carboxyl ester lipase)
- CER1 (cerberus 1, DAN family BMP antagonist)
- CLTCL1 (clathrin heavy chain like 1)
- CYB561 (cytochrome b561)
- DAPK1 (death associated protein kinase 1)
- DBP (D-box binding PAR bZIP transcription factor)
- DBT (dihydrolipoamide branched chain transacylase E2)
- DEF6 (DEF6 guanine nucleotide exchange factor)
- EEIG1 (estrogen-induced osteoclastogenesis regulator 1)
- EFEMP2 (EGF-like fibulin extracellular matrix protein 2)
- FBXO3 (F-box protein 3)
- FCHO1 (FCH and mu domain containing endocytic adaptor 1)
- FES (FES proto-oncogene, tyrosine kinase)
- GALK1 (galactokinase 1)
- GINS3 (GINS complex subunit 3)
- GOLGA2 (golgin A2)
- H3-4 (H3.4 histone, cluster member)
- H4C11 (H4 clustered histone 11)
- HEMK1 (HemK methyltransferase 1, mitochondrial release factors N(5)-glutamine)
- IDS (iduronate 2-sulfatase)
- IFITM3 (interferon induced transmembrane protein 3)
- IGF2BP3 (insulin like growth factor 2 mRNA binding protein 3)
- IGHM (immunoglobulin heavy constant mu)
- INTS1 (integrator complex subunit 1)
- INTS7 (integrator complex subunit 7)
- JRK (Jrk helix-turn-helix protein)
- KRI1 (KRI1 homolog)
- LHB (luteinizing hormone subunit beta)
- LILRB1 (leukocyte immunoglobulin like receptor B1)
- LILRB2 (leukocyte immunoglobulin like receptor B2)
- LTB4R (leukotriene B4 receptor)
- LUZP1 (leucine zipper protein 1)
- LY6G5C (lymphocyte antigen 6 family member G5C)
- MAP7D3 (MAP7 domain containing 3)
- MED6 (mediator complex subunit 6)
- MRNIP (MRN complex interacting protein)
- MTHFS (methenyltetrahydrofolate synthetase)
- MTMR2 (myotubularin related protein 2)
- NAA40 (N-alpha-acetyltransferase 40, NatD catalytic subunit)
- NCOA3 (nuclear receptor coactivator 3)
- NECTIN2 (nectin cell adhesion molecule 2)
- NEUROD4 (neuronal differentiation 4)
- NFX1 (nuclear transcription factor, X-box binding 1)
- NLRP3 (NLR family pyrin domain containing 3)
- NOTCH3 (notch receptor 3)
- NPRL3 (NPR3 like, GATOR1 complex subunit)
- OPRPN (opiorphin prepropeptide)
- PBXIP1 (PBX homeobox interacting protein 1)
- PCSK1N (proprotein convertase subtilisin/kexin type 1 inhibitor)
- PLEC (plectin)
- PRKCA (protein kinase C alpha)
- PRR15L (proline rich 15 like)
- QTRT1 (queuine tRNA-ribosyltransferase catalytic subunit 1)
- REC8 (REC8 meiotic cohesin complex component)
- RNF31 (ring finger protein 31)
- RUSF1 (RUS family member 1)
- RXYLT1 (ribitol xylosyltransferase 1)
- SECISBP2L (SECIS binding protein 2 like)
- SEMA3G (semaphorin 3G)
- SENP3 (SUMO specific peptidase 3)
- SKIC8 (SKI8 subunit of superkiller complex)
- SLC35E3 (solute carrier family 35 member E3)
- SLC4A2 (solute carrier family 4 member 2)
- SLC6A3 (solute carrier family 6 member 3)
- SLITRK5 (SLIT and NTRK like family member 5)
- SMPD2 (sphingomyelin phosphodiesterase 2)
- SPOCK2 (SPARC (osteonectin), cwcv and kazal like domains proteoglycan 2)
- SRPK2 (SRSF protein kinase 2)
- SYDE1 (synapse defective Rho GTPase activating protein 1)
- TBC1D13 (TBC1 domain family member 13)
- TGM5 (transglutaminase 5)
- TIMM22 (translocase of inner mitochondrial membrane 22)
- TINF2 (TERF1 interacting nuclear factor 2)
- TK2 (thymidine kinase 2)
- TMEM161A (transmembrane protein 161A)
- TNFSF10 (TNF superfamily member 10)
- TTC3 (tetratricopeptide repeat domain 3)
- TTLL4 (tubulin tyrosine ligase like 4)
- TULP3 (TUB like protein 3)
- UEVLD (UEV and lactate/malate dehyrogenase domains)
- VPS37A (VPS37A subunit of ESCRT-I)
- YKT6 (YKT6 vesicular SNARE protein)
- ZBTB44 (zinc finger and BTB domain containing 44)
- ZNF318 (zinc finger protein 318)

Decreased expression (99):
- ABHD4 (abhydrolase domain containing 4, N-acyl phospholipase B)
- ACADM (acyl-CoA dehydrogenase medium chain)
- ACIN1 (apoptotic chromatin condensation inducer 1)
- ADAMTS12 (ADAM metallopeptidase with thrombospondin type 1 motif 12)
- ARG1 (arginase 1)
- ARPC3 (actin related protein 2/3 complex subunit 3)
- ASCC1 (activating signal cointegrator 1 complex subunit 1)
- ATP6V0E2 (ATPase H+ transporting V0 subunit e2)
- C10orf88 (chromosome 10 open reading frame 88)
- CCNC (cyclin C)
- CDC50A (cell division cycle 50 P4-ATPase accessory subunit A)
- CLDND1 (claudin domain containing 1)
- CLEC7A (C-type lectin domain containing 7A)
- CLK1 (CDC like kinase 1)
- CNR2 (cannabinoid receptor 2)
- CTNNAL1 (catenin alpha like 1)
- CYB5R3 (cytochrome b5 reductase 3)
- DCAF16 (DDB1 and CUL4 associated factor 16)
- DCAF6 (DDB1 and CUL4 associated factor 6)
- DCTN6 (dynactin subunit 6)
- DDX46 (DEAD-box helicase 46)
- DNAAF2 (dynein axonemal assembly factor 2)
- DPF3 (double PHD fingers 3)
- DROSHA (drosha ribonuclease III)
- EAPP (E2F associated phosphoprotein)
- EDAR (ectodysplasin A receptor)
- EVL (Enah/Vasp-like)
- FANCF (FA complementation group F)
- FBXO5 (F-box protein 5)
- FTH1P5 (ferritin heavy chain 1 pseudogene 5)
- GAB2 (GRB2 associated binding protein 2)
- GATAD2A (GATA zinc finger domain containing 2A)
- GIMAP6 (GTPase, IMAP family member 6)
- GPN3 (GPN-loop GTPase 3)
- GPR27 (G protein-coupled receptor 27)
- HACD2 (3-hydroxyacyl-CoA dehydratase 2)
- HERC5 (HECT and RLD domain containing E3 ubiquitin protein ligase 5)
- HIRA (histone cell cycle regulator)
- HLA-DRB1 (major histocompatibility complex, class II, DR beta 1)
- HMGB3P1 (high mobility group box 3 pseudogene 1)
- HP (haptoglobin)
- IGSF6 (immunoglobulin superfamily member 6)
- JADE1 (jade family PHD finger 1)
- KIAA0232 (KIAA0232)
- KLF7 (KLF transcription factor 7)
- LAS1L (LAS1 like ribosome biogenesis factor)
- LIG1 (DNA ligase 1)
- LIN7A (lin-7 cell polarity scaffold A)
- MAGT1 (magnesium transporter 1)
- MEST (mesoderm specific transcript)
- MMP2 (matrix metallopeptidase 2)
- MRPL33 (mitochondrial ribosomal protein L33)
- MTR (5-methyltetrahydrofolate-homocysteine methyltransferase)
- MXRA8 (matrix remodeling associated 8)
- MYL12A (myosin light chain 12A)
- NACA4P (NACA family member 4, pseudogene)
- NEK7 (NIMA related kinase 7)
- NSUN3 (NOP2/Sun RNA methyltransferase 3)
- NUCLEOLIN (nucleolin multifunctional protein)
- PCNA (proliferating cell nuclear antigen)
- PEX12 (peroxisomal biogenesis factor 12)
- PIGK (phosphatidylinositol glycan anchor biosynthesis class K)
- PLA2G4A (phospholipase A2 group IVA)
- POLR3B (RNA polymerase III subunit B)
- PROSER1 (proline and serine rich 1)
- RAD51AP1 (RAD51 associated protein 1)
- RAD54L (RAD54 like)
- RARS1 (arginyl-tRNA synthetase 1)
- RCBTB1 (RCC1 and BTB domain containing protein 1)
- RINT1 (RAD50 interactor 1)
- RNF122 (ring finger protein 122)
- RPL36A (ribosomal protein L36a)
- RPS17P5 (ribosomal protein S17 pseudogene 5)
- SECISBP2 (SECIS binding protein 2)
- SEH1L (SEH1 like nucleoporin)
- SLC10A1 (solute carrier family 10 member 1)
- SLC9A1 (solute carrier family 9 member A1)
- SMURF2 (SMAD specific E3 ubiquitin protein ligase 2)
- SPX (spexin hormone)
- SREBF1 (sterol regulatory element binding transcription factor 1)
- STXBP3 (syntaxin binding protein 3)
- SUPT5H (SPT5 homolog, DSIF elongation factor subunit)
- TAF5 (TATA-box binding protein associated factor 5)
- TLE5 (TLE family member 5, transcriptional modulator)
- TMA7 (translation machinery associated 7 homolog)
- TMEM127 (transmembrane protein 127)
- TMEM14A (transmembrane protein 14A)
- TMEM184B (transmembrane protein 184B)
- TRHDE (thyrotropin releasing hormone degrading enzyme)
- TRIM26 (tripartite motif containing 26)
- TRIM8 (tripartite motif containing 8)
- UNKL (unk like zinc finger)
- USP6 (ubiquitin specific peptidase 6)
- WDR3 (WD repeat domain 3)
- WDR82 (WD repeat domain 82)
- ZC3H3 (zinc finger CCCH-type containing 3)
- ZNF140 (zinc finger protein 140)
- ZNF32 (zinc finger protein 32)
- ZNF8 (zinc finger protein 8)

Gene list: oleandomycin-2018
